Organism: Mus musculus
Source: KnockTF
Method: differential expression after knockdown or knockout of a transcription factor or cofactor; direction is not given

Most changed genes, in the source's order (500):
Ubqln3 Mup4 4930414N06Rik Duox1 Gm4871 Ablim3 Prl7a2 2810404M03Rik Mia Hmx3 Speer4b Smcp Zp3r Sstr2 Abca16 LOC100043315 Iqub Pzp2 Prl7c1 4933429O19Rik H2-Q2 Elane Gucy2g Slc5a4b Hpse2
Cnr2 Cfap263 Zbtb8b 1700120K04Rik 1700001D01Rik Cd3g Myf5 Bmp4 Sowahb Rbm11 Snx31 E330020D12Rik A2m Cd177 4833428L15Rik Vmn1r53 Barx1 4732490B19Rik Scg5 Myo3b Sycp1 Dph1 Gzmb Nkx2-1 7420700N18Rik
Ccdc70 Svopl Dmbx1 Fscn2 Npl Gpr35 1600029O15Rik Cyp2c37 Nlrp4a Grb7 4930413E15Rik Rimkla Celsr1 Ccdc125 Cd28 4930525G20Rik Ccdc179 Drc1 Rgs1 Aim2 Vmn1r45 Sptbn4 Adam25 4930433N12Rik D6Ertd527e
Sprr2f Cyp2b19 C030023E24Rik Atp6v1c2 Pabpc2 Rassf6 5830428M24Rik Clec5a Adam26a Sim2 Gm7056 4930591A17Rik Serpinb9g Cdx4 Mfsd6l Cpb1 Iqcf1 Tph2 Tmprss11d Slc25a2 Tmed2 Ucn3 Rfpl4 Nhlh1 Uchl4
Btla Tubg2 Tex12 Gzmd Tnni1 Crym Dnajb13 Crip3 Tnfrsf14 Klf14 Hey2 Hemgn Slc22a27 Il18r1 Adam34 Slitrk5 4931429P17Rik Lcn11 Kis2 Zfp474 Rnf152 Jakmip3 Slc30a8 Hoxd11 Hsd11b2
Fgf15 Ang2 Cdh22 4930544M13Rik Qpct Vwc2l Rhd Zfp709 4930570G19Rik Fbxw18 Ovol2 Krtap9-3 Omt2b Lmod3 Nfkbid Serpinb6b Kcna5 Klk1b5 Asb11 4930509J09Rik Cst9 Klhl30 Sv2b Tmem132d G6pc1
Hcls1 Nppc Atp1a4 Serpinb11 Zscan2 Or2t45 Tex26 Slc6a18 Astn1 Asb17 Adam7 Vmn1r50 Emcn 4930519H02Rik Scgb1a1 2410124H12Rik 2310040G24Rik Svs4 Lyz3 Lrrc4 Cryba2 4930554C24Rik 5033404E19Rik Bmp10 Ackr5
Fpr-rs3 4930513O06Rik 9330159F19Rik Tekt4 Tspan10 D830026I12Rik Fbxw21 Hoxd1 Creg2 Etnk2 Zbbx Klra21 Icam1 Gm16982 4930465M20Rik Krtap3-1 Adamts19 Gsdmc2 Erich2 Nnat Slfn4 Hoxd10 Gm19277 Cd209g Vwf
4930429F24Rik Krtap5-5 Ptprr Gdf9 Dnajb7 2610203C22Rik Lipf Accsl Acsm5 Htr1f Cerkl Colq Fndc3c1 Samd11 Il5ra Upb1 Fam169a Serpina3m P2ry12 Tmem207 Gm1123 Hpcal4 Cd1d2 Gpr65 Prss12
Pinlyp Spam1 Cfap90 Gipr Kmo Ptpn22 Pcdhb12 Slc6a20a Krtap19-1 Spmip3 Serpina6 9130015A21Rik Slc22a22 Ptger2 Rfx8 Ctrc AI506816 Ppef2 Lelp1 Trpv1 Hsbp1l1 Tex14 4930444P10Rik 4933422A05Rik Fibcd1
Ccdc110 Cacna2d3 Krt15 E130114P18Rik Neurod6 Pdcl2 Tmprss11f Sst Alx1 Tex16 Trim54 Cdc50b Htr3b Il24 Hrg Sntg2 A4gnt Txk Hcn1 Col9a2 Cimip2a Gm5083 Qprt Cd207 Hoxa9
Sell Krtap19-9b Cacna1s Vmn1r49 Prl Or52n4 Cd27 A330049N07Rik Duxf4 Tbc1d8 Nefh Asb16 9430014N10Rik Neurl1b Flt3 Areg C430002N11Rik Wnt2 1810007D17Rik Lrrtm2 Rgs11 Lrrc36 Dct Lrrn3 Foxl2os
Lingo3 Actl6b Fgf6 Glycam1 Vmn1r54 Ankrd7 Gpr101 Slc2a12 Hao1 Prb1b Serpina9 F2rl3 Vwce Actrt1 2310005E17Rik Gpr151 Tmem252 Hesx1 Odf4 Rlbp1 Tmigd1 Defb13 Ccdc54 Fmo3 Or13c7d
Tdrd5 Sult1e1 Drc2 5530400C23Rik Ppm1e Slco6b1 Gast Saa2 Gm15408 Pou2af1 Mov10l1 Scgb2b27 Ephx3 Catsperg2 Cbln2 Slc25a41 Zfp735 1700061F12Rik Gpr12 Spsb4 4933411K16Rik Unc79 Drc12 Opn3 Pkn1
Lpar3 Adam6a Gm2381 Pde6a 4933425B07Rik Camp Agrp Htr5a Tekt3 Cngb1 A830018L16Rik Lrfn5 Tnfsf11 Vpreb3 Nlgn3 Fhit Slc39a2 Ceacam14 Lrrtm1 Rxrg Gm10785 2900092C05Rik 1700120E14Rik 4930452G13Rik Krtap7-1
Grin2c Tal1 Zfy2 Catsper1 Ido1 Egflam Slc22a29 Tex56 H2-Ob 5730412P04Rik Tlr7 Pygm Tnfrsf17 Sucnr1 Igbp1b Cdx1 Tubb4a 4930503E24Rik Rd3 Ncmap Lipn 4930419G24Rik Vsig1 Mapk4 Gm4371
Mcpt-ps1 Acsm1 1700020A23Rik Zscan5b Padi3 Pcp4l1 H2-Q10 Sprr2d Dync1i1 Apcs Klrc3 Capn9 Fam3b Krt75 Cmtm8 4933407I05Rik Mroh2b Syt16 Necab1 Ccdc158 Gm3604 Fabp6 Col24a1 Hpdl Prl7d1
Sycn Cel Nr2e1 Gpc5 Ctxn2 Rprm Nlrp5 Enthd1 Reln Tyrobp Sult1d1 Chdh Itga10 Atp2c2 Cdhr3 Tpsb2 Tm4sf5 Klb 1700011L22Rik Syndig1 Rex2 Hoxc8 Pou2af2 S100a14 Cidea
Vmn1r14 Prdm8 Gpa33 6030468B19Rik Stk31 AV039307 Gm829 Osm P2ry4 Defb7 Slc9a2 Tbx6 4933416I08Rik Rnf133 Lama1 Efcab3 Ndp 1700128F08Rik Lat Mcf2 Lrrn1 Klhl41 Barhl1 Nlrp9a Klk1b1
Scrg1 Nts Vit Krtap31-1 Sall1 4933430I17Rik 4932435O22Rik Ern2 Ptprcap Tff2 Map3k7cl Defb42 Il21r Dbx2 Clec2e Prkch Pde3a Gys2 Fam217a 1700003P14Rik Dlgap2 Cfp Gsg1 Cplx3 Cldn19

Perturbed factor: Mbd1 (DataSet_11_074)
